Organism: Homo sapiens
Source: Enrichr library LINCS L1000 Chem Pert
Set type: genes differentially expressed after treatment with a drug or compound
Resource: https://clue.io/

Up-regulated or higher (52):
GNAS CXCL10 TXNIP MAOA CORO1B KRT7 OAT SLC25A36 RNF128 CFD TOX3 CAPG NPDC1 GSN MXRA5 ANXA3 VAT1 SLC67A1 MVP CHRDL1 SULT1A1 RPS4Y1 ABCC3 AHNAK KRT18
MXI1 SRPX FOLR1 CAP1 MAF SPATA20 LGALS1 HES1 AMIGO2 ANXA4 TNFSF13 TNFSF10 FCGBP IFI44L IFI27 ISG15 BST2 GPX2 FABP4 CCND1 GGT1 ASPH RAP1GAP LGALS3BP OBSL1
TCN1 SST

Down-regulated or lower (151):
RFC5, CENPU, ATAD2, CENPF, IGFBP5, MCM2, SPAG5, GINS1, H2BC8, RACGAP1, ZDHHC6, DBF4, CDCA3, BUB1, CCNA2, SPC25, RFC2, RRM2, KIF15, PTTG1, MCM7, KIF18B, PRIM1, NEK2, RRM1,
CDKN2C, PSRC1, CHEK1, PSIP1, CTNNAL1, PRC1, CENPN, PTPRZ1, MCM3, CDC20, MCM6, BUB3, EZH2, H2AX, SMC4, BRCA1, NCAPH, YKT6, SPRY2, KPNA2, ASF1B, BIRC5, POLE2, FEN1, TYMS,
HELLS, DONSON, KIF11, CDKN3, GPSM2, LBR, CDC7, RAD51AP1, MYBL1, CDC45, FBXO5, TMSB15A, LIG1, HJURP, TTK, NUSAP1, SORL1, FANCI, RFC4, ASPM, TPX2, HPRT1, RNASEH2A, KIF23, FABP7,
MAD2L1, AURKA, CEACAM5, CDC6, OIP5, TIMELESS, E2F8, STMN1, H2AZ2, DNAJC9, MCM10, CENPM, AEBP1, HMGB2, CKS1B, KRT15, RFC3, TACC3, KIF4A, PCNA, UBE2C, SAP30, SULF1, DDB2, UGP2,
CEP55, RBBP8, DSCC1, KIF20A, DTL, CCNB2, DLGAP5, CDC25B, MKI67, MSH2, DHFR, TOP2A, PCLAF, H2AZ1, HMMR, ESPL1, GTSE1, NCAPG2, TCL1A, MYBL2, NMU, MCM4, NDC80, SMC2, GINS2,
SHCBP1, BARD1, CDCA8, CDT1, EXO1, TMPO, PSPH, APOBEC3B, MCM5, PIMREG, FOXM1, TRMT5, ZWINT, UBE2S, GPM6B, VRK1, CDK1, RAD51, PLK1, CHI3L1, ANP32E, CENPA, PBK, TK1, NCAPG,
LMNB1

Set: LJP006 HT29 24H-palbociclib-1.11
